Gene set: Chlordiazepoxide-196 mg/kg in Water-Rat-Heart-3d
Species: Rattus norvegicus
Database: Enrichr library DrugMatrix
Set type: genes differentially expressed in rat or human cells and tissues after a compound
Resource: https://ntp.niehs.nih.gov/drugmatrix/

Up-regulated or higher (307):
Abra, Acaa2, Acadl, Acadm, Acat1, Ackr3, Acot13, Acta2, Actr10, Acy1, Adamts1, Adora3, Ak3, Akap17a, Alas1, Aldh6a1, Alkbh3, Ankrd10, Ankrd13c, Ap1s2, Ap2m1, Arhgap21, Arl2bp, Arl6ip5, Asb8,
Atf3, Atg12, Atp1b1, Atp5f1a, Atp5mc3, Atp5mf, Atp5pb, Bag1, Bag3, Bcap31, Bri3, Brox, Btg2, Cabcoco1, Calm2, Casq2, Cav1, Cav3, Ccdc141, Ccng1, Cdv3l1, Cebpd, Chchd3, Chmp5, Chordc1,
Chpt1, Cisd3, Ckm, Cmbl, Cnot10, Cops2, Cops4, Coq3, Cox10, Cox5a, Cox6a2, Cox7b, Cox8b, Cpt1b, Cr1l, Cs, Ctnnal1, Ctsh, Cyb5b, Cycs, Dennd2b, Depp1, Dhrs7c, Dlat, Dmac2,
Dnajc15, Dsp, Dusp11, Dusp3, Dusp5, Dyrk2, Efr3a, Egln1, Egr1, Ehd1, Eif3h, Eif4e, Eif4g2, Eif5b-ps1, Emc10, Enc1, Ergic1, Etfb, Fabp4, Fahd2a, Fam53a, Fbxw5, Fgf9, Fh, Fhl1,
Fitm1, Fmc1, Folr1, Fos, Fth1, Fundc1, G0s2, Gask1b, Gclm, Glod5, Golga7, Gpc1, Gspt1, Hadh, Hdac5, Hdip1, Hikeshi, Hltf, Hmgn3, Hnrnpk, Hnrnpm, Hprt1, Hspa8, Id1, Ifngr1,
Ifrd1, Ints14, Irak1, Irf2bpl, Isca1, Jam2, Jtb, Jun, Junb, Kank1, Kat2b, Kdelr2, Kgd4, Khdc4, Klf4, Klf6, Krcc1, Ldb3, Ldhal1, Ldhb, Lhfpl6, LOC100910558, Lrpprc, Ltap1, Luc7l2,
Mavs, Mdh1, Mdh2, Med21, Memo1, Mfn1, Mfn2, Mgp, Mlip, Mpc1, Mphosph8, Mrpl17, Mrpl27, Mrpl28, Mrps15, Mrps30, Msl3, Mtmr6, Mtss1, Mtus1, Mtx2, Myh9, Ndufa10l1, Ndufb10, Ndufb5,
Ndufb7, Ndufb8, Ndufs2, Ndufs6, Ndufv2, Nedd8, Nek7, Nlgn2, Nme2, Nnt, Nomo1, Nptn, Nr0b2, Nudt4, Ola1, Ostf1, Pacsin2, Pde4dip, Pdlim1, Pfdn2, Phb2, Phlda1, Pip4p2, Pitrm1, Plaat3,
Plbd1, Plk2, Pln, Plpbp, Pnrc1, Polr2f, Popdc2, Ppfibp1, Ppp1cb, Prdx1, Prkar1a, Prps1, Psma5, Psmd2, Psme4, Qki, Rack1, Raly, Ran, Rbbp7, Rbis, Rbm39, Rbpms, Retreg1, RGD1561181,
RGD1564906, Rgs2, Rmdn1, Rnaset2, Rpl23, Rpl32, Rpl35a, Rps17, Rps19, Rps3a, Rps5, Rps6, Rps7-ps20, Rps8, Rpsa, Rrad, Rreb1, Rsl1d1, Rxrg, Samm50, Schip1, Serbp1, Sh3bgr, Sik1, Slain2,
Slc25a3, Slc38a2, Slc4a1ap, Smim7, Snrnp27, Snrpel1, Son, Spcs3, Spop, Stau2, Strip1, Stt3b, Sulf2, Tagln2, Tarbp2, Tfam, Tgoln2, Timm10, Tle5, Tm9sf2, Tmed2, Tmed9, Tmem134, Tmem14c, Tmem150a,
Tmem41a, Tmem65, Tnfsf12, Tnks2, Tnni3k, Tpm1, Tppp3, Trappc13, Trim35, Tspan12, Ttc19, Txlnb, Txnip, Tyrobp, Ube2j2, Ugp2, Uqcrc2, Uqcrh, Urod, Use1, Usp14, Vdac2, Vdac3, Vegfa, Vim,
Xirp1, Ybx1, Zc3h15-ps3, Zfand6, Zfp36, Zfp36l1, Zfp638

Down-regulated or lower (293):
Arid2 Dus1l Ndufaf8 Kansl3 Slc2a4 Sdhb Brd2 Pklr Arhgef7 Sparcl1 Nrep Bcas2 Pmm2 Mfap5 Ptgr2 Higd2a Slc25a4 Lgals3bp Fbxo6 Ppp1r18 Ube2b Rarres2 Cox7a2l Mims1 Nsmaf
Eif5 Atp5mc2 Chst10 Rock2 Mrps24 Grpel1 Fech Bhlhe41 Pnpla2 Hopx Ppa1 Itga7 Plpp3 Casq1 Dync1li2 Timm21 Dab2ip Copz1 Sparc Rai14 Puf60 Ndufa3 Abtb2 Map2k1 Col5a1
Mrfap1 Ltbp4 Fam162a Csrp3 Dusp7 Usf2 Plekhg5 Ppp1r9b Sln Rere Rps11 Calm3 Lage3 Hbs1l Pecr Nap1l4 Adam15 Tjp1 Klf9 Tubb4b Lamtor2 Mbd3 Lamtor1 Maf1 Mag
Adam10 Cisd1 Plec Dst Rab11b Tpt1 Wdr83os Rangrf Bckdk Lman1 Ppp2r1b Oxa1l LOC100910973 Acadvl Gadd45a Prph Adprhl1 Ptgis Atp5po Vps51 Rpl10 Amfr Rpl10a LOC690109 Arf4
Atp5mc1 Arf5 Col6a3 Pgap6 Tpm4 Tns1 Suclg1 Ppp2ca Tpm2 Tmem50b Golga4 Gpx3 Guk1 Ywhag Timm17a Tmem38a Clcn1 Macrod1 Mrps5 Hcfc1r1 Cavin3 Hnrnpa1 Ddx6 Rnf114 Pdlim4
Cox14 Kiaa1191 Hip1r Cd36 Pmvk Cbx6 Rnf10 LOC100125365 Mgat1 Srsf5 Hrc Wbp2 Kmt2b Usp5 Sert1 Prdx2 Hspb6 Ldha Banf1 Podxl Tnfrsf12a Isg20l1 Rps10 Csde1 Larp4b
Apoo Pfdn1 Rpl6 Phospho1 Tubb5 Smtn Hhatl Igfbp5 LOC120101643 Psmd4 Tsc22d1 Ramp2 Dusp2 Clu Nid2 C20h6orf136 Mfge8 Alb Mybpc3 Canx Micos10 Stat3 Mrps16 Ndufb11 Alpk3
Hadhb Ndufa5 Ehd2 Mtmr2 Eln Sf3b2 Pcmtd2 Ctsd Txn1 Poglut3 Bsg Lmcd1 Sorbs1 Ccnd2 Myl3 Araf Hk1 Smad5 Tmem256 Klhl41 Rrp7a Pth2r Kcnk3 Ibsp Cyb5a
Echs1 Pabir1 Cpd Sptbn1 C18h18orf32 Atp6v1c1 Tsc22d4 Bpnt1 Penk Rela Swi5 Ppif Pdia3 Pcsk7 Rab3a Ndrg4 Scn7a Cdc42 Ciapin1 Cops9 Ndufs7 Eef1b2 Pacsin3 Myadm Ucp2
Hmga2 Sirt5 Adprs Cd74 Pkig Cavin1 Baat Gnb1 Gatad2b Ubqln1 Ypel3 Sec11a S100a4 Nptxr Aoc3 Aifm1 Aldh3a2 Psmd3 Trim28 RT1-Da Kcnt1 Lrrfip2 Pgk1 Rhot1 Tagln
Lrp1 Jup Slc6a18 Src Coa5 Furin Bckdhb Plcg1 Rpl39 Adra1b Acta1 Napa Grn Pcsk6 Trim72 Cstb Prc1 Lamp1 Adamtsl4 Zeb1 Alas2 Trpc4ap Agl Col4a1 Immt
Tcp1 Atp5f1c Lmod2 Snw1 Tmem147 Iqsec2 Hand1 Usp2 Abcf1 Atp5f1d Gda Thada Rhoc Ppp1ca Ubl4a Ybx3 Vamp5 Cryab
